Gene list: CPC006 NCIH596 6H-BRD-K15563106-177.6
Species: Homo sapiens
Database: Enrichr library LINCS L1000 Chem Pert
Set type: genes differentially expressed after treatment with a drug or compound
Resource: https://clue.io/

Up-regulated or higher (137):
AAGAB, ADCY2, ADCY9, ADGRE5, ADSL, AFF1, AGL, ALDH7A1, ANK1, ANP32A, AOX1, APOA1, APOE, APOF, APOOL, ARHGAP19, ARHGAP22, ARSD, ASAP1, ASRGL1, ATF5, ATP2B1, ATP5PF, ATP5PO, ATP6V0C,
ATP6V0E1, ATP6V1A, ATP6V1D, BCL7A, BCR, BDH2, BMP15, C10orf95, C2CD5, C2orf68, C2orf72, C5, CACNB2, CACTIN, CALU, CASP1, CASP10, CCL25, CDC14A, CENPS, CEP76, CHIT1, CHRNA9, CISH, CLCN4,
CLIP1, CLPP, CMAS, CNOT6, COCH, COPS7B, COPS8, DICER1, DISC1, DNAJC28, DNAJC6, DTX2, EAF2, EFR3B, EHD2, EMC7, EPHA3, EPS15, ERG, ETV5, FGA, FOXG1, FOXJ3, FZR1, GABBR2,
GCLC, GFAP, GP2, GRM5, GUCY1B1, GYS1, H3C11, H4C4, HMGN2, HTR2C, HTR3A, HUNK, HUS1, IFNGR1, IFNW1, INHBE, ITGA2, ITGB4, KCTD14, KRT31, LAG3, LDHC, LDLRAP1, LMO4, MAP2K7,
MNAT1, MRPL15, NOAZFP, NOX4, NPAS1, NPAS2, NR3C1, NUBP2, NUFIP1, NUP188, OGFRL1, PHKB, PIN1P1, POLR1HASP, PPARG, PPP1CA, PPP2R5D, PTGDR, PTPRC, RETREG2, RPAIN, SEC22B, SLC25A4, SLC25A5, UBE2C,
UBQLN2, USP7, XK, ZNF821, ZNF839, ZNF84, ZNF93, ZNHIT1, ZNRF4, ZP2, ZPBP, ZRSR2

Down-regulated or lower (61):
- GPR65 (G protein-coupled receptor 65)
- AIMP2 (aminoacyl tRNA synthetase complex interacting multifunctional protein 2)
- BNC2 (basonuclin zinc finger protein 2)
- BBS4 (Bardet-Biedl syndrome 4)
- RREB1 (ras responsive element binding protein 1)
- ABHD2 (abhydrolase domain containing 2, acylglycerol lipase)
- ABHD5 (abhydrolase domain containing 5, lysophosphatidic acid acyltransferase)
- BLK (BLK proto-oncogene, Src family tyrosine kinase)
- CLEC16A (C-type lectin domain containing 16A)
- CELF2 (CUGBP Elav-like family member 2)
- CPNE1 (copine 1)
- EIF1AX (eukaryotic translation initiation factor 1A X-linked)
- CCDC7 (coiled-coil domain containing 7)
- DEGS1 (delta 4-desaturase, sphingolipid 1)
- EFCAB11 (EF-hand calcium binding domain 11)
- ANKRD36BP2 (ankyrin repeat domain 36B pseudogene 2)
- ATP2C1 (ATPase secretory pathway Ca2+ transporting 1)
- APC2 (APC regulator of Wnt signaling pathway 2)
- STAT5B (signal transducer and activator of transcription 5B)
- RASA1 (RAS p21 protein activator 1)
- LHX1 (LIM homeobox 1)
- SMYD3 (SET and MYND domain containing 3)
- ATP2B2 (ATPase plasma membrane Ca2+ transporting 2)
- NCK2 (NCK adaptor protein 2)
- FOXM1 (forkhead box M1)
- RNPS1 (RNA binding protein with serine rich domain 1)
- DICER1 (dicer 1, ribonuclease III)
- EPAS1 (endothelial PAS domain protein 1)
- ABCG1 (ATP binding cassette subfamily G member 1)
- GOSR2 (golgi SNAP receptor complex member 2)
- CDKN1A (cyclin dependent kinase inhibitor 1A)
- CD58 (CD58 molecule)
- DAXX (death domain associated protein)
- TMEM109 (transmembrane protein 109)
- DPYSL3 (dihydropyrimidinase like 3)
- PCBD1 (pterin-4 alpha-carbinolamine dehydratase 1)
- B4GALT4 (beta-1,4-galactosyltransferase 4)
- LYRM1 (LYR motif containing 1)
- HSPH1 (heat shock protein family H (Hsp110) member 1)
- DNAJC12 (DnaJ heat shock protein family (Hsp40) member C12)
- CEP135 (centrosomal protein 135)
- ASGR1 (asialoglycoprotein receptor 1)
- KXD1 (KxDL motif containing 1)
- NFIB (nuclear factor I B)
- CCZ1 (CCZ1 vacuolar protein trafficking and biogenesis associated)
- EIF4A1 (eukaryotic translation initiation factor 4A1)
- ZNF586 (zinc finger protein 586)
- DAG1 (dystroglycan 1)
- FUBP1 (far upstream element binding protein 1)
- PRDX6 (peroxiredoxin 6)
- ARMH3 (armadillo like helical domain containing 3)
- RAB11FIP2 (RAB11 family interacting protein 2)
- CRYGC (crystallin gamma C)
- DNAJC4 (DnaJ heat shock protein family (Hsp40) member C4)
- CORO1A (coronin 1A)
- CBX8 (chromobox 8)
- HLTF (helicase like transcription factor)
- BAIAP2 (BAR/IMD domain containing adaptor protein 2)
- COLGALT2 (collagen beta(1-O)galactosyltransferase 2)
- MELK (maternal embryonic leucine zipper kinase)
- GFPT1 (glutamine--fructose-6-phosphate transaminase 1)
